Organism: Homo sapiens
Source: Enrichr library LINCS L1000 Chem Pert
Set type: genes differentially expressed after treatment with a drug or compound
Resource: https://clue.io/

Up-regulated or higher (100):
ABHD6 AFF1 AKAP9 AP2S1 APEH APOA1 APOE ARSD ASS1 ATG9A ATP2B3 ATP6V0A2 ATP8B2 BNIP3L C11orf71 CA4 CALHM2 CBLL1 CCDC7 CCHCR1 CDC14A CDK13 CREB3L1 DAPK1 DCAF11
DDX27 DNAJC6 DTNB DYNC1LI2 EHD2 EID1 ENDOU EPHX2 FN1 GPR22 H2AZ1 HAB1 HDAC6 HEMK1 HNRNPA3 HNRNPH2 HTR2C HTR3A IFT81 IGFBP1 IGSF3 IL12A IL16 IL22RA1 IMPG1
ITCH ITGB4 ITM2B ITPR1 KCND3 KCNQ1 KDR KIF18B LAMA1 LAMB4 LILRB3 LIMK2 MEIS3P1 MOG NPEPL1 NPTN NR4A2 NR4A3 NRF1 NRSN2 NRTN OPRM1 P2RY13 PHC1 PHKB
PIP4K2A PLCE1 PPFIBP2 PRPF18 PTGDR PTMA REEP4 RPA1 RREB1 SLC26A1 ST8SIA3 SYNRG TBC1D1 TCF12 TGFBR2 TMEM258 TMT1A UBE2C WNT7A WSB1 WSB2 WWC2 ZNF148 ZNF821 ZNF83

Down-regulated or lower (41):
ACTL8 ADM ANKRD10 AOC4P ARHGAP25 ASB1 CD28 CFLAR CHIC2 CLN8 CSGALNACT2 CSTF2T CYP4A11 DCAF8 DGKZ EGFR FAM107A FCER1G FDFT1 FFAR2 GDNF GET1 HROB HTATSF1 INPP1
JADE2 KIF5C KLHL21 MUC1 NPC1 NUP62 PHKG2 RECK RITA1 RPN1 SDHB SFN SGCB SKIC2 TBC1D9B TMCO1

Gene list: CPC002 HA1E 6H-camptothecin-10.0
